# BRD-K84709232_Caffeic acid phenethyl ester_HCC515_24.0_h_10.0_um

Organism: Homo sapiens
Source: Harmonizome dataset LINCS L1000 CMAP Signatures of Differentially Expressed Genes for Small Molecules
Set type: small molecule perturbation
Association: gene-small molecule associations by differential expression of gene following small molecule perturbation
Measurement: gene expression by L1000 assay

Increased expression (39):
- CHAC1 (ChaC glutathione specific gamma-glutamylcyclotransferase 1)
- MS4A3 (membrane spanning 4-domains A3)
- RABAC1 (Rab acceptor 1)
- VEGFA (vascular endothelial growth factor A)
- SQSTM1 (sequestosome 1)
- BNIP3 (BCL2 interacting protein 3)
- ALG5 (ALG5 dolichyl-phosphate beta-glucosyltransferase)
- IGFBP2 (insulin like growth factor binding protein 2)
- SDC3 (syndecan 3)
- UGDH (UDP-glucose 6-dehydrogenase)
- GLA (galactosidase alpha)
- PAWR (pro-apoptotic WT1 regulator)
- CDH1 (cadherin 1)
- G6PD (glucose-6-phosphate dehydrogenase)
- HYOU1 (hypoxia up-regulated 1)
- PDIA3 (protein disulfide isomerase family A member 3)
- EXT1 (exostosin glycosyltransferase 1)
- NEFL (neurofilament light chain)
- IGFBP3 (insulin like growth factor binding protein 3)
- GPX3 (glutathione peroxidase 3)
- SEC61G (SEC61 translocon subunit gamma)
- CD36 (CD36 molecule (CD36 blood group))
- TKT (transketolase)
- HMOX1 (heme oxygenase 1)
- STC2 (stanniocalcin 2)
- BEX3 (brain expressed X-linked 3)
- CST3 (cystatin C)
- RAD23B (RAD23 nucleotide excision repair protein B)
- 1060P11.3
- N4BP2L2 (NEDD4 binding protein 2 like 2)
- HBD (hemoglobin subunit delta)
- SLC7A11 (solute carrier family 7 member 11)
- VAMP1 (vesicle associated membrane protein 1)
- PIK3CA (phosphatidylinositol-4,5-bisphosphate 3-kinase catalytic subunit alpha)
- ARMCX6 (armadillo repeat containing X-linked 6)
- HSP90B1 (heat shock protein 90 beta family member 1)
- NTS (neurotensin)
- TRIB3 (tribbles pseudokinase 3)
- FADS1 (fatty acid desaturase 1)

Decreased expression (64):
ABCF1, MXRA5, MAGEA3, PRAME, CALD1, ABHD2, TMC5, FBLN1, EFEMP1, ADAMTS1, ZFPM2, AKAP12, NFIB, DDX21, EMP1, FGFR2, SFN, CDC45, PRSS21, ALDH1A3, RPS4Y1, RELN, PTPRD, F3, MOXD1,
PLAAT4, MN1, NT5E, PLK2, MARCKSL1, RARRES1, MAP7, KLF6, LAMB1, AHR, SERPINE2, SMAGP, CYBA, DCN, MCL1, DUSP10, LYPLA1, KRT15, CD93, SMS, SLPI, CASP1, TSPAN1, NFE2L2, MAGEA12,
SEPTIN11, TYMS, PSD3, MTSS1, CRIP1, EYA1, TFAP2A, FGFR3, PKN2, GUCY1A1, SON, TGFBR2, KLF9, SORBS1
